Gene list: IKZF1
Species: Homo sapiens
Database: Harmonizome dataset LINCS L1000 CMAP CRISPR Knockout Consensus Signatures
Description: IKAROS family zinc finger 1 (Ikaros). This gene encodes a transcription factor that belongs to the family of zinc-finger DNA-binding proteins associated with chromatin remodeling. The expression of this protein is restricted to the fetal and adult hemo-lymphopoietic system, and it functions as a regulator of lymphocyte differentiation. Several alternatively spliced transcript variants encoding different isoforms have been described for this gene. Most isoforms share a common C-terminal domain, which contains two zinc finger motifs that are required for hetero- or homo-dimerization, and for interactions with other proteins. The isoforms, however, differ in the number of N-terminal zinc finger motifs that bind DNA and in nuclear localization signal presence, resulting in members with and without DNA-binding properties. Only a few isoforms contain the requisite three or more N-terminal zinc motifs that confer high affinity binding to a specific core DNA sequence element in the promoters of target genes. The non-DNA-binding isoforms are largely found in the cytoplasm, and are thought to function as dominant-negative factors. Overexpression of some dominant-negative isoforms have been associated with B-cell malignancies, such as acute lymphoblastic leukemia (ALL). [provided by RefSeq, May 2014] (NCBI Entrez Gene Database, 10320)
Link: https://ncbi.nlm.nih.gov/gene/10320
Set type: gene perturbation
Association: gene-gene associations by differential expression of gene A following perturbation of gene B
Measurement: gene expression by L1000 assay

Increased expression (249):
GNAS, XIC, GPRC5A, MICAL2, TCN1, AQP3, LTF, S100P, TCIM, GATA3, S100A10, IFI16, KRT15, CD74, ANO1, TFF1, IKBKE, BMP2, INHBA, RNF128, NRCAM, SERPINA1, RBM34, BHLHE41, CXCL8,
MAGEA12, FN1, GPM6B, RCAN1, KRT13, ATF3, LXN, SLC2A5, PALLD, AEBP1, ZFAND5, PMP2, YBX3, CNPY3, HEY1, LAMC2, SIK1, MAGEA3, LUM, APOBEC3B, GALNT2, C1S, CEACAM6, NAV2, ID3,
LIPG, DTNA, ST6GALNAC2, IGF2BP3, RGS4, SERPINB5, IL1RN, CD55, CLTB, KRT19, PKIA, CAPN3, RRAGD, DNAJB2, PTCH1, HSPB8, AKAP9, GPER1, MXI1, MAGEA1, TNC, ADM, TBX3, SMC1A, KCNJ16,
ITGAV, SFTPB, KRT6A, LYPD3, HSPH1, ISG20, GREB1, CASP2, CHGB, MAP1LC3B, MREG, MKNK2, POU4F1, MXRA5, COL11A1, TNNC1, YTHDF1, DKK1, CD163, SH3TC1, SULF1, FAM120A, MAPK1IP1L, TAF10, NEBL,
PITX1, NCAM1, ADGRG6, POSTN, ENO2, BMP4, MBOAT7, CTSE, CYB5R2, FASTKD5, PABPC3, MAP3K5, YBX1, SPRR3, ACKR3, THBS2, ALDH5A1, CRISPLD2, ARPC1B, DNAJC12, FOXE1, HK2, STOM, CADM1, CEACAM1,
TLCD3A, SERPINB1, COL4A5, MYO1B, PKP1, TMPRSS11E, ARHGEF6, HNRNPH3, FABP7, ACTA1, HTRA1, PLAT, CKAP4, LYST, STC2, ADAM23, GRIK2, CTSB, PEBP1, ATP1B3, GRIA2, HSPA1A, CAPRIN2, PLP1, RTCA,
ASPN, CXCL5, CALCA, ENAH, NOL8, COG7, DSP, LEF1, LY6D, PRSS21, COMP, EIF5B, SYCP2, SRD5A1, HPRT1, STAG3, ARAP2, SIRT3, PSAP, COL4A6, SCPEP1, CLCA4, MORF4L2, ABCG2, AKAP8L,
NOP56, VCAN, ASS1, HSP90B1, SVIL, MINK1, H2BC5, DUOX2, CD14, SLC16A4, AGTPBP1, MAP9, BBOX1, CSRP1, TIGAR, CXCL2, ARL6IP5, KLK11, STIMATE, CENPE, DNAJC2, SLC6A14, CST7, MUC5B, CKM,
KCNK12, AMMECR1, NNMT, SALL1, TACSTD2, COQ8A, RFX5, MMP8, NRIP1, ANP32B, IFT20, LRRN3, HLA-DRA, RADX, GYG1, SCGB2A2, F5, GPR87, KLHL41, CTTN, KRT16, CSTB, SPP1, AIM2, CAPN9,
CD1E, FERMT1, NPIPA1, MLPH, PPFIBP2, DMTF1, DUSP10, MALL, NKX2-1, TMEM255A, PFKP, CAPG, SFTPA2, MSRB2, RHOB, SLC30A1, MBNL2, PLXND1, TAGLN, ETFB, TJP2, ETNPPL, HACD2, HSPE1

Decreased expression (250):
AKR1C3, ANPEP, TMSB15A, DEFB1, SSBP2, EMX2, BASP1, SPRED2, DNAJA3, SCGB2A1, EIF1AY, SCAND1, ENPP2, RNASE1, MNAT1, PDGFD, SERPINB9, CRYM, HSPA13, KRT23, SELENOP, SLC3A1, CEP15, NPTX2, KDM5D,
TWIST1, SNCA, CFH, TXNDC9, PBX1, CXCL14, AZGP1, GPR183, AKR1C1, ADGRL2, TUBB6, C1orf115, LYN, PDGFC, IDH2, LRIG1, PHACTR2, CAMKK2, PDE2A, PBX3, UBR7, MRTFB, EPHB2, RIPOR2, PTGER3,
CLU, RPS4Y1, DCXR, CCL21, HNMT, FKBP14, CXCL12, SPINK2, CDKN2C, TFPI, SLC26A2, TRIB2, TARP, TUBB2A, RPA3, SDC2, VAV3, MGLL, GNAI1, ZNF217, FAM3C, TGFBR2, ALPL, AKT1, COL9A3,
ASRGL1, ADGRG2, RBM3, CRIP2, GSS, SEL1L3, WWOX, STK17A, DPEP1, CPB1, MT1E, KRCC1, SEPTIN10, BCAT1, DLD, ACAD8, TOX3, PDGFA, ZBTB38, ANKRD10, CCR7, DPYD, MDFIC, LYVE1, TDO2,
SIVA1, SF3B5, KLK5, CDCA4, P4HTM, COMMD10, NPM3, SLC7A11, NTS, CNN3, PLEKHF2, FASN, CPNE1, FSD1, PPL, PEX3, ATP2B1, BIN1, KLK8, SH3BP4, EHHADH, ZNF91, TIMM22, EREG, HMGB3,
OGFOD3, RAB32, LRP12, BICC1, SYNJ2, TEX30, PLAGL1, CEP170B, IDE, MCOLN1, FBL, ABCC4, FANCG, COXFA4, DACH1, CLDN3, UXT, ISYNA1, PCCA, SEC61G, LAPTM4B, ADIRF, ARFGAP3, SPRY1, ZNF395,
PHF20, PRKAR2B, TMEM158, XYLT1, CYB5A, IMPA2, EPCAM, SPART, CCL19, SASH1, AOX1, RAB11FIP2, PDZK1IP1, FLRT2, CASP10, NAV3, VTCN1, NCAPD3, NUDCD3, ERGIC3, NDUFA6, BCL11A, FCGR2B, NYNRIN, NBEA,
CIB2, DDX3Y, BEX1, CES1, SEMA3C, AGPAT5, NDUFS4, ACSL5, RDX, PXMP2, RGS1, MPHOSPH6, ARNT2, AKR7A2, ABCD3, TMEM106C, DAPK1, HOXB2, FGFR1, ACYP1, RGL1, PSMA2, ETV5, SOX9, CENPX,
WDTC1, SLC15A2, ZMIZ1, FCGRT, PLCG2, FSCN1, ENPP1, VIM, PDP1, TNFAIP2, MAST2, CP, HSD17B4, CTNND1, DKK2, APOC1, GBE1, UQCC1, PLA2G2A, MSH2, DCAF10, ARMCX2, MAMLD1, MX2, STOML2,
GPR37, KYAT3, OSMR, SLC7A1, P4HB, DHCR24, WT1, AZI2, EFNB3, CR2, DDAH2, RUNX3, IGF1, RXYLT1, HPGD, CPT1A, TST, CD36, ST6GALNAC5, CTSG, IFI44, VKORC1, CYP1B1, TNKS, CLDN10
